Organism: Homo sapiens
Source: Enrichr library LINCS L1000 Chem Pert
Set type: genes differentially expressed after treatment with a drug or compound
Resource: https://clue.io/

Up-regulated or higher (72):
- ABI2 (abl interactor 2)
- AK2 (adenylate kinase 2)
- ALDH9A1 (aldehyde dehydrogenase 9 family member A1)
- ALDOA (aldolase, fructose-bisphosphate A)
- ALOX5AP (arachidonate 5-lipoxygenase activating protein)
- ANP32A (acidic nuclear phosphoprotein 32 family member A)
- AP2S1 (adaptor related protein complex 2 subunit sigma 1)
- BCL6 (BCL6 transcription repressor)
- BTF3P11 (basic transcription factor 3 pseudogene 11)
- C2CD5 (C2 calcium dependent domain containing 5)
- C5 (complement C5)
- C6orf62 (chromosome 6 open reading frame 62)
- CBLL1 (Cbl proto-oncogene like 1)
- CD4 (CD4 molecule)
- CDH3 (cadherin 3)
- CHRNA9 (cholinergic receptor nicotinic alpha 9 subunit)
- CLEC1B (C-type lectin domain family 1 member B)
- CLN5 (CLN5 lysosomal BMP synthase)
- CMPK1 (cytidine/uridine monophosphate kinase 1)
- COQ8A (coenzyme Q8A)
- CREB1 (cAMP responsive element binding protein 1)
- CYP3A43 (cytochrome P450 family 3 subfamily A member 43)
- DAPK1 (death associated protein kinase 1)
- DEFB1 (defensin beta 1)
- DUSP1 (dual specificity phosphatase 1)
- DYRK1B (dual specificity tyrosine phosphorylation regulated kinase 1B)
- EGF (epidermal growth factor)
- EMC7 (ER membrane protein complex subunit 7)
- FAM149B1 (family with sequence similarity 149 member B1)
- FAM153A (family with sequence similarity 153 member A)
- GET3 (guided entry of tail-anchored proteins factor 3, ATPase)
- GMFB (glia maturation factor beta)
- GNA15 (G protein subunit alpha 15)
- GNAT1 (G protein subunit alpha transducin 1)
- GRID2 (glutamate ionotropic receptor delta type subunit 2)
- HNF4G (hepatocyte nuclear factor 4 gamma)
- HSD17B11 (hydroxysteroid 17-beta dehydrogenase 11)
- HSPG2 (heparan sulfate proteoglycan 2)
- IFT81 (intraflagellar transport 81)
- IGFBP1 (insulin like growth factor binding protein 1)
- ITGB5 (integrin subunit beta 5)
- JPT2 (Jupiter microtubule associated homolog 2)
- JUND (JunD proto-oncogene, AP-1 transcription factor subunit)
- KAT6B (lysine acetyltransferase 6B)
- KRIT1 (KRIT1 ankyrin repeat containing)
- L1CAM (L1 cell adhesion molecule)
- LGI1 (leucine rich glioma inactivated 1)
- LRPAP1 (LDL receptor related protein associated protein 1)
- MAP4K5 (mitogen-activated protein kinase kinase kinase kinase 5)
- MARS1 (methionyl-tRNA synthetase 1)
- MFSD1 (major facilitator superfamily domain containing 1)
- MLEC (malectin)
- MVB12B (multivesicular body subunit 12B)
- NET1 (neuroepithelial cell transforming 1)
- NPHS1 (NPHS1 adhesion molecule, nephrin)
- OR10J1 (olfactory receptor family 10 subfamily J member 1)
- OR2B2 (olfactory receptor family 2 subfamily B member 2)
- PCMT1 (protein-L-isoaspartate (D-aspartate) O-methyltransferase)
- PHKB (phosphorylase kinase regulatory subunit beta)
- PNOC (prepronociceptin)
- PPARG (peroxisome proliferator activated receptor gamma)
- PPP1R14B (protein phosphatase 1 regulatory inhibitor subunit 14B)
- PPP1R9A (protein phosphatase 1 regulatory subunit 9A)
- PSMA7 (proteasome 20S subunit alpha 7)
- S100A13 (S100 calcium binding protein A13)
- SLC27A3 (solute carrier family 27 member 3)
- TBC1D1 (TBC1 domain family member 1)
- TNFAIP8 (TNF alpha induced protein 8)
- TRIM13 (tripartite motif containing 13)
- XPNPEP1 (X-prolyl aminopeptidase 1)
- ZNF148 (zinc finger protein 148)
- ZNF33B (zinc finger protein 33B)

Down-regulated or lower (58):
- ABHD5 (abhydrolase domain containing 5, lysophosphatidic acid acyltransferase)
- ADAM3A (ADAM metallopeptidase domain 3A (pseudogene))
- ADAM5 (ADAM metallopeptidase domain 5 (pseudogene))
- ADRA1A (adrenoceptor alpha 1A)
- AGL (amylo-alpha-1,6-glucosidase and 4-alpha-glucanotransferase)
- ALDH18A1 (aldehyde dehydrogenase 18 family member A1)
- ALDH6A1 (aldehyde dehydrogenase 6 family member A1)
- ANKRD2 (ankyrin repeat domain 2)
- APOC4 (apolipoprotein C4)
- APOD (apolipoprotein D)
- ARHGAP33 (Rho GTPase activating protein 33)
- ARMH3 (armadillo like helical domain containing 3)
- ASCL1 (achaete-scute family bHLH transcription factor 1)
- ASH1L (ASH1 like histone lysine methyltransferase)
- ATP6V1D (ATPase H+ transporting V1 subunit D)
- AURKA (aurora kinase A)
- BABAM2 (BRISC and BRCA1 A complex member 2)
- BMAL1 (basic helix-loop-helix ARNT like 1)
- BRCA2 (BRCA2 DNA repair associated)
- CA6 (carbonic anhydrase 6)
- CHERP (calcium homeostasis endoplasmic reticulum protein)
- CIB2 (calcium and integrin binding family member 2)
- CLEC7A (C-type lectin domain containing 7A)
- CLN3 (CLN3 lysosomal/endosomal transmembrane protein, battenin)
- CYP51A1 (cytochrome P450 family 51 subfamily A member 1)
- DAXX (death domain associated protein)
- DECR2 (2,4-dienoyl-CoA reductase 2)
- DEGS1 (delta 4-desaturase, sphingolipid 1)
- DIDO1 (death inducer-obliterator 1)
- EED (embryonic ectoderm development)
- EIF5A (eukaryotic translation initiation factor 5A)
- ENOPH1 (enolase-phosphatase 1)
- EPHA3 (EPH receptor A3)
- GCAT (glycine C-acetyltransferase)
- GNAT1 (G protein subunit alpha transducin 1)
- GUCY1A2 (guanylate cyclase 1 soluble subunit alpha 2)
- HBB (hemoglobin subunit beta)
- HESX1 (HESX homeobox 1)
- HTATSF1 (HIV-1 Tat specific factor 1)
- IL16 (interleukin 16)
- IL1R1 (interleukin 1 receptor type 1)
- ITGB3 (integrin subunit beta 3)
- JADE2 (jade family PHD finger 2)
- MELK (maternal embryonic leucine zipper kinase)
- MYL9 (myosin light chain 9)
- NGRN (neugrin, neurite outgrowth associated)
- OXCT1 (3-oxoacid CoA-transferase 1)
- P4HTM (prolyl 4-hydroxylase, transmembrane)
- PIK3R3 (phosphoinositide-3-kinase regulatory subunit 3)
- PIN1 (peptidylprolyl cis/trans isomerase, NIMA-interacting 1)
- PLXNA1 (plexin A1)
- POLB (DNA polymerase beta)
- PRR5 (proline rich 5)
- PVR (PVR cell adhesion molecule)
- RAB27A (RAB27A, member RAS oncogene family)
- RAB31 (RAB31, member RAS oncogene family)
- SNHG20 (small nucleolar RNA host gene 20)
- TSPAN6 (tetraspanin 6)

Gene list: CPC018 A549 24H-BRD-K32501161-10.0
